Gene set: LJP006 A549 24H-mitoxantrone-3.33
Species: Homo sapiens
Database: Enrichr library LINCS L1000 Chem Pert
Set type: genes differentially expressed after treatment with a drug or compound
Resource: https://clue.io/

Up-regulated or higher (152):
ABCB6, ABHD4, ACBD3, ACTA2, ALDH5A1, AREG, ATF3, ATMIN, BCL6, BEX4, BLCAP, BST2, BTG2, BTG3, C1orf116, C6orf62, CADM1, CCDC90B, CCDC92, CCL18, CCNG2, CD55, CDK5R1, CDKN1A, CES2,
CFB, CHMP6, CLCA2, COQ8A, CSRNP2, CST3, CTTN, CXADR, CXCL13, DDB2, DHRS2, DSP, DST, DUSP14, DUSP6, DYRK3, ERAP2, F13A1, FAS, FDXR, FOSB, FOSL1, FOSL2, FOXO4, FUCA1,
GAA, GADD45A, GALE, GATA2, GATA3, GOLGA8A, GPX1, GRN, GSDME, GSTM3, H2AC25, H2AC6, H2BC12, H2BC5, HCP5, HLA-A, HLA-B, HLA-C, HLA-DQA1, HLA-E, HLA-F, HLA-G, HOXA5, IFI27, IGHM,
INPP1, ISG15, KDSR, KLF4, KRT14, KRT17, KRT5, KRT6A, KRT6B, LAMB3, LGALS3BP, MAF, MAOA, MICALL1, MIR22HG, MT2A, NINJ1, ORAI3, P4HA2, P4HTM, PDLIM4, PEG3, PHLDA3, PLAAT4, PLK2,
PLK3, PMAIP1, POSTN, PSMB8, PSMB9, RALGDS, RARRES1, RBKS, REG1A, RPP38, RPS27L, RSL1D1, S100A2, SAT1, SCN3A, SCPEP1, SELENOP, SERPINB5, SERPINE1, SESN1, SFN, SFXN3, SLC1A1, SLC31A2, SLFN12,
SNAI2, SPATA20, STAT3, STC2, SYNM, TACSTD2, TAP1, TBX3, TENT5A, TIGAR, TMEM59, TMT1A, TNFRSF10B, TNFRSF12A, TNFSF10, TP53I3, TP63, TRIAP1, TRIM22, TRIM29, TSC22D3, TUSC3, TXNIP, VAMP8, VAT1,
ZMAT3, ZNF468

Down-regulated or lower (167):
AEBP1, AGR2, AKAP12, AKR1C1, AKR1C2, AKR1C3, ALDH1A1, ANP32E, AQP1, ARHGEF10, ASPM, ATAD2, AURKA, AURKB, AUTS2, BIRC5, BRCA1, BUB1, CA2, CBX5, CCNA2, CCNB2, CDC20, CDC25A, CDCA3,
CDK1, CDKN3, CENPA, CENPE, CENPF, CENPN, CENPU, CEP55, CHCHD3, CIT, CKS1B, COL1A2, COL5A2, COL9A3, CUX1, DCN, DHFR, DLGAP5, DNM1, DSCC1, DTL, DUT, ECT2, EIF5A, ENOSF1,
EZR, FANCI, FGFR3, FHL1, GATM, GDI2, GINS1, GINS2, GMPS, GRB14, H2AZ2, HBB, HBD, HELLS, HILPDA, HJURP, HMGA2, HMGB2, HMGCS2, HMMR, HNRNPA3, HSD17B11, IARS1, IMPA2, KIF11,
KIF15, KIF18B, KIF4A, LAMP5, LEF1, LGR4, LMNB1, LMNB2, LOXL1, LPL, LYZ, MAD2L1, MAP7, MATN2, MBNL1, MCM10, MCM3, MCM4, MCM5, MCM6, MCM7, MELK, MGLL, MKI67, MLPH,
MSH6, MTHFD1, MUC5B, MYBL2, MYO10, NCAPG, NCAPG2, NEK2, NME4, NQO1, NR2F2, NR3C1, NTS, NUSAP1, PAICS, PAPSS2, PBK, PCLAF, PCOLCE2, PCSK1, PDGFRA, PDS5A, PLA2G2A, PLIN2, POLD2,
POLE2, PRC1, PRIM1, PRKDC, PSD3, PYCR1, RAD54B, RBM3, RFC2, RFC3, RFC4, RHOBTB3, RRM2, S100P, SLC7A11, SMC4, SNAP25, SPTBN1, STAG2, STEAP1, STMN1, STMN2, SYT1, TACC3, TFF1,
TIMELESS, TK1, TM9SF3, TMEM97, TOP2A, TPX2, TRIP13, TSPAN13, TTK, UBE2C, UCHL1, VCAM1, VRK1, XIST, YKT6, YWHAH, ZWINT
